Organism: Homo sapiens
Source: KnockTF
Method: differential expression after knockdown or knockout of a transcription factor or cofactor; direction is not given

Most changed genes, in the source's order (500):
KRT78, PSD3, LMO3, TBC1D9, CALCRL, MPPED2, PMEPA1, SHD, RAX, SGMS2, ZNF704, PRDM6, DNAH6, PRODH, PARVG, ZNF423, BNC2, KCNQ2, DCC, MOG, SMYD1, DPYSL5, LAMA2, EPS8, WBP2NL,
USH2A, SIDT1, EFEMP1, RAB37, NPR3, C10orf55, SCNN1B, LSP1, NPNT, GLB1L3, SLC47A1, FBN3, VSTM2L, LOC100130950, BMPER, ZNF781, GRIA3, GGT6, RNF112, BOLL, PAG1, MTUS2, FREM2, CHST6, CHADL,
LIN7A, PCLO, B3GAT1, EGFR, ANKRD30A, LOC284344, RHEX, CHRNA3, OPN1SW, PCSK5, TFEC, DPYSL3, CD163, LRRC19, FAT4, OLFML1, TDO2, PPP4R4, DPP6, LPAR6, CYP26B1, LPP, MUC17, WFIKKN2, LOC388942,
RPL31P11, LOC100240735, C1orf21, NSG2, NAALADL2, RGS6, BMP7, LINC03040, MCF2L, ANKRD36BP2, ITK, EPB41L4A, PRDM16, CNTN5, ATP6V1B1, EPB41L3, NXPH1, GSTM5, ANGPTL2, ABCA9, PRTG, PCDH7, CDH3, BTNL8, ATP6V1G2,
EPSTI1, OLFML2B, APCDD1L, GIMAP1, SELENOV, C1orf210, OR1D5, ST3GAL6, GLI2, RASD2, LGI1, KCNJ2, PAQR5, SLC6A1, MEGF11, PODN, SRL, CYP26C1, C16orf90, PGBD3, SPON1, CYP4X1, MYO3A, JAG1, PRG3,
USHBP1, FZD6, PRPS1L1, ENPP2, RUFY4, TUBA3E, SPDYA, VWF, SEMA5A, NRG1, FOLR2, EMB, ZHX2, SEPTIN4, IL6R, DCLK1, GRIK3, FAM111B, ABCC6P1, TCEAL7, TFPI2, LOC440700, ADRB1, LILRB1, DDX25,
NPAS3, GOLGA6A, CD300LG, KCNMB2, ADA2, CLEC7A, CCN6, CACNB4, SH2D1A, ASB2, ZFP28, CILP2, PRAP1, TLL1, C6, NUAK1, WWC1, LRRN4, BCL11B, MYO5C, CHIT1, CBLIF, LMAN1L, PDE1C, WNT9B,
GDNF, CD34, UMODL1, MUC6, EFCAB6, SIRPB2, SLC35F1, LOC100289650, PCDHAC2, APOA2, ROBO1, TGFB2, ZAR1, SDK1, KCNJ10, KMO, RIPOR2, PTPRK, ELAVL4, C9orf50, TMEM26, DLL1, CLEC5A, FUT6, PKD2L2,
ADCYAP1, ABLIM1, ANKRD31, CNTNAP4, ABCA4, CHST5, PLCB4, MFAP2, CCR9, GPR142, ART3, CLDN3, SULT1A4, GZMB, OR9A4, ADRA1D, DNAH9, GRAMD1B, ESR1, NOL4, MUC5B, KCNS1, FBP2, PPARG, NOVA1,
CDH12, NLRP3, SOX7, KCNH6, CBY2, ZFP3, ZNF829, TMEM220, KRT222, ABCG4, TFAP2C, DPEP1, HIGD1B, AMN, PHEX, ARHGEF38, BCAR4, FHL1, RBP1, PTPN14, HOXC11, GLRA3, PLPPR1, FAM20C, ZNF827,
RNF222, ATP2C2, RASGRF1, EPHA8, SLC4A4, MMP2, COL20A1, IMPG1, C7, SYCP3, TTBK1, B3GNT7, ABCG1, LDB2, CDKL1, RPH3A, CREB3L3, GEM, OSCP1, SIPA1L2, NR5A2, CCL25, GJB3, STYXL2, CCL3L3,
RPPH1, ITIH3, AMOTL2, KLRG2, MASP1, MUC12, CTRC, MEST, KCNQ5, HSPB6, TLE2, THSD7A, MAMLD1, TNC, FOXC1, CHI3L2, MMP9, OPRM1, PRG4, PLA2G4A, NRN1, MYO1B, MYCN, SYT2, GFRA1,
SCHIP1, SLC34A2, HK3, UMOD, NPR1, OR4D9, STOX2, ADAMTSL1, PAX5, FCGR3A, ADORA2A, SYNGR4, KRT19P2, CSTA, CNTNAP2, MSR1, PAWR, CSRP2, ENOX1, DTX3, ACSM2A, RGL4, RBFOX1, RNF125, EDN2,
NKG7, ACSM2B, ACOX2, TTC24, MAP1S, CLDN14, CHSY3, PLXNA4, MYADML, CDH1, CD6, ATP1A2, CTTNBP2, IL12RB1, FRMD3, ITGB8, OLFM1, CAPN11, SLC25A27, NTNG1, RHO, UGT1A6, SHE, COL25A1, LPA,
GADD45B, SHQ1, SAG, COL27A1, ELFN1, F3, SMO, XIRP1, RSPH10B2, ACOT1, CLDN5, TNNC2, WNT16, CNN3, DDC, SHROOM2, ME3, SLC5A10, LINC02915, C10orf67, HLA-DOA, HLA-L, IRS2, SLC6A12, NECAB2,
SLCO5A1, ENPP1, BTBD17, COL10A1, SVOPL, PRSS45P, PSORS1C1, SAMD13, GLOD5, N4BP2L1, IL17C, GPR62, PRSS22, KIF19, F10, CDH7, PCDH11X, JPH1, LOX, LCT, ARHGAP40, PDE6A, MRO, FST, SRRM4,
PADI3, IL22RA1, LRRTM2, FRZB, NEK10, MNDA, NDST3, ZMAT4, ASPG, CCDC68, GSDMA, FAM110B, SLC26A5, NPTX1, RIMS2, NHLH2, GRM8, GRIN2A, C5orf47, MIXL1, PLA2G2A, PRELP, KRT77, LPAR1, OR11A1,
CSH2, RAET1K, CES1P1, LILRA4, PKD1L3, PCDH20, MEX3D, FJX1, ROCK1P1, PCBP3, CRIP2, MAP1LC3A, ARHGEF10L, MARVELD3, OR7A17, AQP8, CD86, RBP3, SLC10A4, HDAC9, MS4A4A, MTUS1, RDH12, GJC1, MME,
TGM5, PRR5L, OR10G3, ARHGEF37, TNFRSF4, ZNF503, TRPV4, PCDH12, PARM1, RXFP1, GPBAR1, BTBD6, ARHGEF33, LOC285593, BAIAP2L2, FAM153A, TMEM174, KLHDC7B, CSF2, DGKG, DAB2IP, SYTL2, TEX56P, EYS, MT3,
DOK7, TMEM278, MAJIN, FGF8, ZNF546, CNGB1, SLC1A3, NOS1, SUSD2, ATP6V0A4, RORC, NR1I2, LGI2, WNT3A, ENPP6, LRTM2, THEMIS, SUSD5, RBM44, GPC6, ARSI, PCDHA7, CAPNS2, ITPK1-AS1, MORN3

Perturbed factor: ILF2 (DataSet_02_70)
